# GSE60217 1 V 11 INOSINE HUMAN

Organism: Homo sapiens
Source: Enrichr library RummaGEO DrugPerturbations 2025
Set type: genes differentially expressed after treatment with a drug or compound
Resource: https://rummageo.com/

Up-regulated or higher (37):
- ACSL4 (acyl-CoA synthetase long chain family member 4)
- ADO (2-aminoethanethiol dioxygenase)
- ANXA5 (annexin A5)
- AQP9 (aquaporin 9)
- ARL11 (ARF like GTPase 11)
- CD44 (CD44 molecule (IN blood group))
- CYSTM1 (cysteine rich transmembrane module containing 1)
- EFNB3 (ephrin B3)
- FRG2C (FSHD region gene 2 family member C)
- GCA (grancalcin)
- HIPK3 (homeodomain interacting protein kinase 3)
- IGSF6 (immunoglobulin superfamily member 6)
- INPPL1 (inositol polyphosphate phosphatase like 1)
- IPMK (inositol polyphosphate multikinase)
- LMO2 (LIM domain only 2)
- LPCAT2 (lysophosphatidylcholine acyltransferase 2)
- LRRK2 (leucine rich repeat kinase 2)
- MC5R (melanocortin 5 receptor)
- MCTP1 (multiple C2 and transmembrane domain containing 1)
- MKNK1 (MAPK interacting serine/threonine kinase 1)
- MOSPD2 (motile sperm domain containing 2)
- MSRB1 (methionine sulfoxide reductase B1)
- MYD88 (MYD88 innate immune signal transduction adaptor)
- NCAPG (non-SMC condensin I complex subunit G)
- NDUFA2 (NADH:ubiquinone oxidoreductase subunit A2)
- NUMB (NUMB endocytic adaptor protein)
- PPP1R2B (PPP1R2 family member B)
- PRRG4 (proline rich and Gla domain 4)
- S100A10 (S100 calcium binding protein A10)
- S100A11 (S100 calcium binding protein A11)
- SNX16 (sorting nexin 16)
- ST3GAL6 (ST3 beta-galactoside alpha-2,3-sialyltransferase 6)
- TLR1 (toll like receptor 1)
- TP53I3 (tumor protein p53 inducible protein 3)
- TRAPPC5 (trafficking protein particle complex subunit 5)
- TRIQK (triple QxxK/R motif containing)
- ZNF267 (zinc finger protein 267)

Down-regulated or lower (9):
- ADGRA3 (adhesion G protein-coupled receptor A3)
- NPIPA2 (nuclear pore complex interacting protein family member A2)
- PDE1C (phosphodiesterase 1C)
- PPM1K (protein phosphatase, Mg2+/Mn2+ dependent 1K)
- TARBP1 (tRNA guanosine 2 -O-methyltransferase TARBP1)
- ZNF329 (zinc finger protein 329)
- ZNF551 (zinc finger protein 551)
- ZNF766 (zinc finger protein 766)
- ZNF773 (zinc finger protein 773)

Study: GSE60217
